Gene set: Dot1l DELETION mouse GSE25911 sample 453
Species: Mus musculus
Database: Enrichr library Gene Perturbations from GEO
Study: GSE25911
Set type: genes differentially expressed after knockdown, knockout, mutation or overexpression of the named gene
Resource: http://www.ncbi.nlm.nih.gov/geo/

Up-regulated or higher (298):
Rap1b, Tfec, Atp5mj, Rpl12, Nucleolin, Rtcb, Map1lc3b, S100a9, Chil3, Rpl14-ps1, Ddx5, Ptma, Gm10269, Cox7a2, Eef1b2, Rhob, Msn, Gnai2, Selenop, G6pdx, Pgam1, Rpl10, Rpl13, Itm2b, Ciao2a,
Prtn3, Uqcrb, Tdg, Ndufa1, Actg1, Hif1a, Alas1, Ehd4, Pgk1, Psmb5, Slc16a3, Ddit4, Myl12a, Ctsl, Gm13430, Slc3a2, Elob, Hsp90b1, Gstp1, Mrfap1, Fam98b, Nhsl2, Hnrnpa2b1, Rnaset2b, Pdcd6,
Serf2, Clec4d, Phpt1, Hprt1, Pfn1, C1qbp, Lyz1, Gm11847, 1700123O20Rik, H1f2, Evi2b, Plac8, Magoh, Prdx3, Prdx5, Rps18, H2bc4, Ltf, Pgd, Lilrb4a, Cdc42, Cd300lf, Ms4a3, Anxa3, Gnl3,
Pglyrp1, Ncf4, Cited2, Lyz2, Actr3, Gpx4, LOC100503055, Tuba1a, Sem1, P4hb, Ssr2, Csf2rb2, Xbp1, Cebpa, Fabp5, Uqcrh, Fcgr3, Ly6c1, Fau, Hspe1, BC100530, Ranbp1, Ywhaz, Slc39a7, Elane,
Erh, Atp5pf, Psap, Csf1r, Cacybp, Akr1c12, Itgb2, Pabpc1, Pet100, Atp6v1a, Gfi1, Gusb, Eef1a1, Rps8, Rps12-ps24, Anp32b, Park7, Ube2e1, Ubc, Mrps18c, Mcemp1, Gm3150, Hsp90aa1, Ifitm3, Igfbp4,
Gda, Camp, Elovl5, Timm23, Erp29, Hmgn2-ps1, Anxa5, Ccng1, Rpl35, Vim, Ndufv3, Ppib, Rbis, Rpl17-ps9, Ybx3, Rpl5, Parl, Cox5a, Psma2, Arhgdib, Psmb4, Ldha, Timm13, Olfm4, Ppia,
Lgals3, Atp5mc3, Rpl19, Gpx3, Psmb7, Capza2, Ndufb3, Gm12481, Rpl7a, Rpl31-ps12, Rpl13a, Bud31, Ubb-ps, Fth1, Tmem165, Arl6ip4, Msrb1, Mt2, Pcbp1, Cks2, Ftl2-ps, Atp5pb, Rpl26, Sec61b, Tmbim6,
Alox5ap, Slc35e2, Hp, H3f5, Rpl18a, Mpo, Mcl1, Rps10, Rpl6, Apex1, Dstn, Ctss, GM3601, Ctsg, Psme1, Mgst2, Rpl22l1, Rpl4, Tmem234, Mpeg1, Tmsb4x, Rps6-ps4, Sar1b, Ngp, Uba52,
Lgals1, Snrpe, BC005685, Tuba4a, Rnase2a, Hspd1, Eif3g, Rps2, Scp2, Gm9790, Slc2a1, Gm12191, Arln, Hsp90ab1, Ncf2, Eno1b, Rdx, Manf, Lcn2, Tgm2, Tomm5, Dbi, Rps5, Rpl10a, Dcaf13,
Slc25a4, Slc25a5, Aldoa, Gabarap, Rpl8, Ndufb10, Akr1a1, Psma5, Nfe2, GM20249, Slfn2, Spint1, Csnk2b, Srgn, Gpi1, Pfdn4, Rps28, Rpl17-ps10, Atp6v0c, Malat1, Fxyd5, Dnaaf4, Tomm22, Sh3bgrl, Rps27a,
LOC100045848, Slc7a5, Hspa5, Fcnb, Gm5805, Slpi, Igsf6, Cdkn1a, Nedd8, Gpx1, Tma7, 2900076A13Rik, Thbs1, Lamp1, Tpt1, Myc, M6pr, Fam107b, Taf9-ps, Srp19, Odc1, Rps4x, Fcgr2b, Serpine2, Slfnlnc,
Rpl7, Hexa, Rps14, Rps15, Rpl39, S100a11, Hmga2-ps1, Arpc2, Snx17, Hnrnpa0, H3f3a, Pomp, C3, Cst3, Rnf44, LOC100044627, Eif3f, Rpl3, Cox4i1, Emilin2, Actb, F10, Idi1

Down-regulated or lower (302):
1110004F10Rik 2310029O18Rik 2700049A03Rik 3010003L21Rik 5730596B20Rik 5930433N17Rik 9130221H12Rik AA645497 Aars1 Abhd14a Acsl5 Actr2 Acyp1 Adam17 Adm Ahcy AI314180 AI428301 AI481207 Apobec3 Arpc5l Asah1 Atf1 Atp11b Atp5f1b
Atp5f1e Atp5me Atp6ap2 AU020206 B2m B3gnt2 Bcl2 Calm2 Cbfb Cbr4 Ccdc107 Ccl9 Ccndbp1 Cct7 Cd24a Cd53 Cd81 Cdca5 Cdca8 Cdk1 Cdkal1 Cep43 Cers6 Cetn3 Chchd6
Chd9 Chlsn Chsy1 Chtop Ciz1 Cks1b Clk3 Clk4 Clta Cmtm7 Cntd1 Colgalt1 Cops4 Cox5b Coxfa4 Cpne2 Cpsf4 Csde1 Cul1 Cxcr4 D17H6S56E-5 Dbt Dctn5 Ddx19a Depdc1b
Dhx40 Dnah11 Dnajb11 Dnmt1 Drosha E330020D12Rik E430024C06RIK Ecd Eef2 Eef2k Eif2b2 Eif3c Eif5a Elp2 Emg1 Emp3 Eny2 Erdr1x Etfb Fads1 Faf1 Fam168b Fancg Fdx1 Fen1
Fgfr1op2 Fhip2b Fip1l1 Frat2 Fus Gatad1 Gbp8 Gdpd3 Get3 Gm15821 Gm16982 GM19586 GM20120 Gm2710 Gm5643 Golph3l Grn Gstm1 Gsr Gvin1 H1f4 H2-T23 H2bc22 H4c3 Hdlbp
Hectd1 Hmga1b Hmgcs1 Hmgn1 Hnrnpa1 Hnrnpa3 Hnrnpf Hnrnph1 Hnrnph3 Hnrnpu Hoxa3 Hspa2 Ifi30 Ift38 Il17ra Ints5 Irf2bp2 Itga6 Ivns1abp Kdelr2 Kdm1a L2hgdh Lamtor1 Laptm4b Leng8
Lig1 Lman1 LOC100505062 LOC630855 Lockd Lrwd1 Marf1 Mars1 Mcm6 Mcm7 Med4 Mettl14 Milr1 Mis18a Mki67 Mlec Mocs2 Mpnd Mrpl39 Mrpl48 Msl3 Mtln Mtres1 Mycn Mydgf
Myh9 Myl10 Mylk Naga Nans Ncapg Ndufa13 Ndufa2 Ndufb4c Ndufb7 Nop53 Nploc4 Nrg4 Nubpl Nucb2 Nudt3 Nupr1 Os9 Oxct1 Paf1 Parn Pcbd2 Pcna Pdcd4 Pebp1
Phka2 Phkb Pkig Pla2g4a Pnisr Polg2 Ppp1ca Ppp2r1a Prelid3b Prr13 Psat1 Psmb2 Psmd14 Ptar1 Ptbp3 Ptges3 Ptgr1 Pura Qrich1 Ran Rbx1 Repin1 Rfwd3 Ric8a Rnaseh2b
Rnf111 Rnf38 Rpl11 Rpl14 Rpl18 Rpl23 Rpl27 Rpl27a Rpl28 Rpl38 Rplp1 Rplp2 Rps12 Rps18-ps6 Rps25 Rps27rt Rps3a1 Rpsa Rrm2 Rsl24d1 Runx2 Sars1 Scaf4 Sec61g Selenow
Sf3b1 Sfpq Sgf29 Sinhcaf Slc25a46 Slco4a1 Slfn4 Smarce1 Smc4 Smg7 Smim14 Snap23 Snhg6 Snord104 Acat2 Spn Srfbp1 Ssb Ssr3 Stard7 Syce2 Tapbp Tbc1d31 Tcp1 Tes3-ps
Tfdp1 Thoc2 Tm9sf3 Trim25 Trim28 Trim44 Tuba1b Tyw5 Ubxn1 Uqcc5 Usp1 Vdac1 Wbp11 Wnk1 Wsb1 Xist Ybx1 Ywhae Ywhah Zbtb18 Zcchc9 Zcrb1 Zdhhc24 Zfp207 Zfp251
Zfp358 Zfp422
